# STK17A knockdown 96h HA1E

Organism: Homo sapiens
Source: Enrichr library L1000 Kinase and GPCR Perturbations
Set type: genes differentially expressed after knockdown, knockout, mutation or overexpression of the named gene
Resource: https://clue.io/

Up-regulated or higher (300):
IGF2-AS, NAT8B, ZBTB7B, PLCH1, MCF2, TUBGCP2, UBC, HES2, CPT1A, ADPRH, RUBCN, ZBED4, CALM1, FSTL4, CCN2, POM121, MAPK11, SCNN1D, CCL17, TRMT9B, DOK2, TAOK2, DNAH6, HLA-DOA, TRPC4,
OPN1SW, GTF2A1, STMN3, MRPS11, AOC4P, GFOD1, DRD3, CACNA1E, TTI1, WNT11, CCZ1, STOML1, LOC202181, WNT7A, TBX10, STK4, DLGAP1, LENEP, CDKL5, RUNX2, OPRM1, LRIT1, WASL, KCNE1, LPAR4,
DCLK2, TRIP4, TRIM46, LILRA5, PTH1R, LPAL2, LILRB5, MUSK, ATP9B, NTN3, RBMXL2, HOXA1, AZGP1P1, CEBPZ, CMKLR2, ETV3, DENND6B, F2RL2, ROS1, NR5A1, NEUROG1, CUBN, IFNA6, TLX2, IER2,
KRTAP4-7, LATS1, PLA2R1, RXFP3, GUCY1B2, TCAF1, MYH13, HOXD13, TTI2, CACNG1, KRT8P12, PRKCG, MCHR1, HFE, KRTAP9-9, GLRX2, DSTNP2, RNASEL, FGF22, UCP3, FAM224A, MED20, PFDN4, TTC22, GLRA2,
OCM2, TTLL5, PHF24, TRPV5, THAP3, ZNF484, LUZP1, CRYBA4, CDKL2, ATF7, SNW1, DLX6, ACVR1B, FOXD3, SIKE1, GHSR, HOXA6, GRM8, CCND3, GPR75, CCAR2, EPHA7, TAF7L, IL33R, DOT1L,
KDM1A, C22orf31, RNF32, ATXN3L, ATXN7L1, ZNF335, HOXD12, RAB35, LRRC3, CEP104, EIF5A2, GPR27, ZNF391, CACYBP, ZNF343, KLF15, TAP2, DHX16, OPRL1, HSD3B1, RCVRN, SLC5A12, FAM174B, ARL15, SPATA6L,
CCDC198, ATP6V1D, MTNR1A, EMSY, PRKN, YY2, SOCS1, SQOR, KANK3, MYO7A, KCTD20, GAS8-AS1, MTMR8, OAZ1, VRK3, AIP, SRRT, ANAPC10, ADRA1A, IGH, GPR135, PSMC1, LOC100130741, PRKAG2, KCNA2,
TNFAIP1, HTR5A, MTNR1B, HSP90B1, TRPC7, RAB40AL, PPP1R3D, RLBP1, TREH, USP2, BPY2, ZFHX2, PDX1, SLC34A1, MTCH1, EDEM1, ADRA1D, ELL, PLEKHG3, CCNK, IFT56, PPARA, DBF4B, ZNF471, HP1BP3,
EFR3B, GPR173, KIF25-AS1, SCN5A, LOC57399, TBX19, MLNR, PTPN12, ZNF41, ANKS1B, MAT2A, DOCK5, ACE, MAPK14, CAPN10, PDGFRA, SEMA4G, CDX2, TPSD1, CYP2A7P1, MAST2, AANAT, BTG4, CBX2, MGC2752,
CHIC2, B4GALNT1, CHRNA10, HCRTR1, GPR32, TNFSF11, C5AR2, KCNJ13, AGK, MELTF, MYEF2, CEP290, HOXD9, SIGLEC8, MCPH1, ANP32CP, BRF1, SLC22A2, SLC22A6, ASMT, DOC2A, GRK1, CROCC, PDE7B, MTUS2,
PTGDR, PPP1R10, KCNG1, CCN1, ATP8B3, CHRNA6, CRYAA, ST8SIA4, SPRY4, FOXN1, CACNA1G, FLJ21369, NFATC1, HCRT, XIAP, PPME1, ACKR5, SPP1, TACR1, NPAS1, KLHL20, H3-4, TMSB10, AKAP13, FOXN2,
NFYA, CSF3, ACTR5, RAB3D, MED14, RAPSN, PLEKHA2, REN, FOXB1, MCFD2, ELOA2, FOXL1, ADAM3A, WNT1, PTGER1, GLRA1, RGR, OR2H2, KCNH1, PKD2L2, ERG, SEMA4F, GNL3LP1, PRDM2, MAU2

Down-regulated or lower (300):
A4GNT, ADAMTS7, ANKRD26, API5, ARMC6, ATP4A, ATXN8OS, AVP, B4GALT2, BAD, BAP1, BAZ2A, BCL9, BORCS8, BTK, C13ORF41, C1orf35, CACNA1B, CACNA1I, CALCOCO1, CBLB, CCDC57, CCDC82, CCDC85B, CCL16,
CD180, CD44, CEACAM3, CELF3, CELSR3, CFAP410, CFAP70, CHRNB3, CIAO1, CIZ1, CLASP2, CLCN7, COPB2, CREBBP, CRIP1, CRYGB, CRYGC, CTDSPL, CTNNA1, CUL7, CYP2C9, CYP3A4, DCAF15, DDX19A, DDX28,
DHFR, DIAPH3, DNAH2, DRD2, DVL2, EEF1A1, EFNB3, ELP6, EPHB4, EPN3, ERBB3, ERCC6L, ESS2, FABP2, FAM66D, FAM90A1, FASTKD2, FBXW10B, FGF16, FGF23, FKBP8, FLJ11710, FLJ20712, FRMD8, FUT5,
FXN, FYCO1, GABARAPL3, GABRR2, GINS3, GPR107, GPR45, GRIP2, GSK3A, GUCA1B, H2AC4, H4C4, HABP4, HBBP1, HCFC1, HCN2, HMX1, HNRNPUL2, HRH3, HSF2BP, HYAL3, IKBKB, IKZF2, IL22, INE1,
IQCC, IST1, KCNC2, KCNE2, KCNJ14, KCNK10, KCNQ4, KCTD17, KCTD2, KDM4D, KDM8, KIAA1654, KIT, KRT3, KRT32, KRTAP5-9, L2HGDH, LARS2, LHPP, LINC00339, LINC01963, LMF2, LOC100129250, LOC100506469, LOC729164,
LOC79999, LRP1, LTBP4, MADCAM1, MAL, MAP7D3, MAPK8IP3, MED8, METTL8, MGAT5, MKS1, MMP17, MRM1, MRM2, MRTFA, MS4A5, MTMR3, MTOR, MUC1, MYBBP1A, MYL4, MYO5A, NAA80, NACA, NAGLU,
NCKIPSD, NCLN, NCOR1, NDUFAF5, NELFA, NPR2, NPRL3, NT5C, NT5M, NUBP2, OCLM, ONECUT1, OR2J3, OR3A3, OR52A1, OR7E24, OSGIN1, PALB2, PAOX, PARVB, PATZ1, PCDHGA9, PDIA2, PDXDC1, PHLDB1,
PICK1, PIGL, PIGQ, PIK3R2, PIN1P1, PIWIL2, PLA2G3, PLAAT2, POFUT2, POLR2C, POLR2D, POM121L2, POU2F2, PPP2R5A, PRMT2, PRY, PSG1, PSKH1, PSME3IP1, PTCD3, PTCH1, PTGFR, PTPN6, QTRT2, RAD51,
RECQL4, RECQL5, RETREG2, RGS9, RHBDD3, RHPN1-AS1, RIF1, RINT1, RNF216, RNF40, RNLS, ROM1, RPL18, RPL30, RPL41, RPL7, RPL7A, RPS14, RPS18, RPS28, RPS29, RPS4X, RPS6, RPUSD2, RREB1,
RRN3, RRS1, RTF1, RUSF1, SAMD14, SCLY, SCMH1, SDK2, SELL, SERPINA3, SH2B1, SHARPIN, SIX5, SLC12A4, SLC15A1, SLC27A2, SLC66A3, SLC67A2, SLC6A2, SLCO1A2, SMG6, SMIM7, SMNDC1, SMYD5, SNTA1,
SNX15, SRCAP, STK11, STUB1, SUZ12, SVEP1, TAAR5, TBX4, TBX6, THAP11, THAP4, THOC5, TIMELESS, TIMM50, TMEM120B, TMEM186, TMEM80, TMEM8B, TNR, TNXB, TOP3A, TRIM48, TSC2, TUBB1, TUBB6,
TUBGCP4, TUBGCP5, TUSC2, UROD, USP19, USP22, USP24, USP49, VPS13D, VPS9D1, WDR4, WIPI2, WNT2, WRNIP1, WSCD2, YARS2, ZCCHC14, ZFTRAF1, ZIC4, ZNF16, ZNF197, ZNF205-AS1, ZNF492, ZNF639, ZNF835
